Set: Yohimbine
Species: Homo sapiens
Database: Enrichr library Proteomics Drug Atlas 2023
Set type: proteins whose abundance changes after treatment with a compound
Resource: https://www.nature.com/articles/s41587-022-01539-0

Up-regulated or higher (144):
- ALPK3 (alpha kinase 3)
- ANKRD12 (ankyrin repeat domain 12)
- AP1S2 (adaptor related protein complex 1 subunit sigma 2)
- ARFGEF3 (ARFGEF family member 3)
- ARHGEF40 (Rho guanine nucleotide exchange factor 40)
- BAIAP2 (BAR/IMD domain containing adaptor protein 2)
- BDP1 (BDP1 general transcription factor IIIB subunit)
- BRD10 (bromodomain containing 10)
- BSDC1 (BSD domain containing 1)
- C2CD4C (C2 calcium dependent domain containing 4C)
- CALM2 (calmodulin 2)
- CARD8 (caspase recruitment domain family member 8)
- CCDC170 (coiled-coil domain containing 170)
- CCDC73 (coiled-coil domain containing 73)
- CCDC85B (coiled-coil domain containing 85B)
- CCDC91 (coiled-coil domain containing 91)
- CCDC9B (coiled-coil domain containing 9B)
- CDCA4 (cell division cycle associated 4)
- CHCHD4 (coiled-coil-helix-coiled-coil-helix domain containing 4)
- CHST7 (carbohydrate sulfotransferase 7)
- CKS1B (CDC28 protein kinase regulatory subunit 1B)
- CLDND1 (claudin domain containing 1)
- CLNS1A (chloride nucleotide-sensitive channel 1A)
- CPNE5 (copine 5)
- CTNND2 (catenin delta 2)
- CYBRD1 (cytochrome b reductase 1)
- CYP1A1 (cytochrome P450 family 1 subfamily A member 1)
- DENND3 (DENN domain containing 3)
- DEPDC1B (DEP domain containing 1B)
- DNAH12 (dynein axonemal heavy chain 12)
- EEPD1 (endonuclease/exonuclease/phosphatase family domain containing 1)
- ENKD1 (enkurin domain containing 1)
- ENTPD4 (ectonucleoside triphosphate diphosphohydrolase 4)
- EPN3 (epsin 3)
- EVL (Enah/Vasp-like)
- F13A1 (coagulation factor XIII A chain)
- FADS3 (fatty acid desaturase 3)
- FAM221A (family with sequence similarity 221 member A)
- FAT4 (FAT atypical cadherin 4)
- FBXO41 (F-box protein 41)
- FBXW4 (F-box and WD repeat domain containing 4)
- FDX1 (ferredoxin 1)
- FGA (fibrinogen alpha chain)
- FGB (fibrinogen beta chain)
- FKBP1A (FKBP prolyl isomerase 1A)
- FN1 (fibronectin 1)
- FRRS1 (ferric chelate reductase 1)
- FURIN (furin, paired basic amino acid cleaving enzyme)
- GGACT (gamma-glutamylamine cyclotransferase)
- GINS4 (GINS complex subunit 4)
- GRK5 (G protein-coupled receptor kinase 5)
- GTSF1 (gametocyte specific factor 1)
- HAL (histidine ammonia-lyase)
- HIF1A (hypoxia inducible factor 1 subunit alpha)
- HSPA1L (heat shock protein family A (Hsp70) member 1 like)
- IER2 (immediate early response 2)
- KDELR1 (KDEL endoplasmic reticulum protein retention receptor 1)
- KNSTRN (kinetochore localized astrin (SPAG5) binding protein)
- KRT222 (keratin 222)
- LAMA3 (laminin subunit alpha 3)
- LMO4 (LIM domain only 4)
- LMX1B (LIM homeobox transcription factor 1 beta)
- LRFN3 (leucine rich repeat and fibronectin type III domain containing 3)
- LSM1 (LSM1 homolog, mRNA degradation associated)
- LTBP1 (latent transforming growth factor beta binding protein 1)
- MAPK8IP3 (mitogen-activated protein kinase 8 interacting protein 3)
- METTL4 (methyltransferase 4, N6-adenosine)
- MIER2 (MIER family member 2)
- MIF4GD (MIF4G domain containing)
- MIIP (migration and invasion inhibitory protein)
- MXRA7 (matrix remodeling associated 7)
- NOL12 (nucleolar protein 12)
- NOVA1 (NOVA alternative splicing regulator 1)
- NR1D2 (nuclear receptor subfamily 1 group D member 2)
- PAIP2 (poly(A) binding protein interacting protein 2)
- PAQR7 (progestin and adipoQ receptor family member 7)
- PER2 (period circadian regulator 2)
- PEX5 (peroxisomal biogenesis factor 5)
- PEX7 (peroxisomal biogenesis factor 7)
- PGAM1 (phosphoglycerate mutase 1)
- PIGL (phosphatidylinositol glycan anchor biosynthesis class L)
- PIP (prolactin induced protein)
- PKHD1L1 (PKHD1 like 1)
- PLEKHA4 (pleckstrin homology domain containing A4)
- PLEKHH2 (pleckstrin homology, MyTH4 and FERM domain containing H2)
- PMF1 (polyamine modulated factor 1)
- PPARD (peroxisome proliferator activated receptor delta)
- PPFIBP1 (PPFIB scaffold protein 1)
- PPP1R14C (protein phosphatase 1 regulatory inhibitor subunit 14C)
- PPP1R2 (protein phosphatase 1 regulatory inhibitor subunit 2)
- PPP4R4 (protein phosphatase 4 regulatory subunit 4)
- PRR3 (proline rich 3)
- PTMA (prothymosin alpha)
- PTMS (parathymosin)
- PTPDC1 (protein tyrosine phosphatase domain containing 1)
- PTTG1IP (PTTG1 interacting protein)
- PYGM (glycogen phosphorylase, muscle associated)
- RAB11FIP2 (RAB11 family interacting protein 2)
- RBM20 (RNA binding motif protein 20)
- RBM41 (RNA binding motif protein 41)
- RBPJL (recombination signal binding protein for immunoglobulin kappa J region like)
- RNF4 (ring finger protein 4)
- RPS28 (ribosomal protein S28)
- RXRG (retinoid X receptor gamma)
- SAT2 (spermidine/spermine N1-acetyltransferase family member 2)
- SEC14L1 (SEC14 like lipid binding 1)
- SERPINC1 (serpin family C member 1)
- SPC24 (SPC24 component of NDC80 kinetochore complex)
- ST6GALNAC4 (ST6 N-acetylgalactosaminide alpha-2,6-sialyltransferase 4)
- STX16 (syntaxin 16)
- SYAP1 (synapse associated protein 1)
- TEN1 (TEN1 subunit of CST complex)
- TEPSIN (TEPSIN adaptor related protein complex 4 accessory protein)
- THUMPD2 (THUMP domain 2 tRNA and snRNA guanosine methyltransferase)
- TMC4 (transmembrane channel like 4)
- TMEM200A (transmembrane protein 200A)
- TNNC2 (troponin C2, fast skeletal type)
- TOMM5 (translocase of outer mitochondrial membrane 5)
- TP73 (tumor protein p73)
- TPM2 (tropomyosin 2)
- TROAP (trophinin associated protein)
- TSC22D2 (TSC22 domain family member 2)
- TSR2 (TSR2 ribosome maturation factor)
- TULP4 (TUB like protein 4)
- TWF1 (twinfilin actin binding protein 1)
- TWSG1 (twisted gastrulation BMP signaling modulator 1)
- UBAP1 (ubiquitin associated protein 1)
- UHMK1 (U2AF homology motif kinase 1)
- UQCRH (ubiquinol-cytochrome c reductase hinge protein)
- USP19 (ubiquitin specific peptidase 19)
- VGF (VGF nerve growth factor inducible)
- VWA1 (von Willebrand factor A domain containing 1)
- WNT10B (Wnt family member 10B)
- YAP1 (Yes1 associated transcriptional regulator)
- ZNF14 (zinc finger protein 14)
- ZNF175 (zinc finger protein 175)
- ZNF302 (zinc finger protein 302)
- ZNF584 (zinc finger protein 584)
- ZNF652 (zinc finger protein 652)
- ZNF692 (zinc finger protein 692)
- ZNF776 (zinc finger protein 776)
- ZNF805 (zinc finger protein 805)
- ZNF823 (zinc finger protein 823)
- ZXDB (zinc finger X-linked duplicated B)

Down-regulated or lower (145):
ABCC3, ABHD12, ABHD2, ADSS1, AOC1, ARL4A, ATP7A, ATP9A, ATXN1, BLOC1S5, BMERB1, BMPR1B, CALD1, CAPZB, CBR1, CCNI, CDC26, CERS4, CHPF2, CLDN3, COQ4, CPVL, CYP4V2, DALRD3, DAP,
DIPK1B, DNAJB9, DPYSL2, DST, DTNA, E2F7, EIF1AX, ELFN1, EMP3, ERG28, ERLIN2, FAM120C, FGF19, FKBPL, FYRD1, GLRX, GM2A, GPD1, GRAMD2B, GREB1, H3C1, HSD11B2, ICAM5, IFITM3, IGFBP5,
IL10RB, ITGA7, ITM2B, ITPRIPL2, JARID2, KDF1, KMT2B, LARP6, LIPH, LMCD1, LRP10, LRRK1, MCM9, MED29, MISP3, MRPS18A, MYO18B, NBR1, NCOA4, NDFIP1, NR4A1, NR4A2, NRBF2, NRP1, OSGIN2,
P2RX4, PBX3, PDRG1, PHETA1, PIGH, PIK3CD, PLEC, PLEKHA8, PLEKHN1, POLR2M, POM121C, PREX1, PTGES, PXMP2, RABAC1, RGL2, RGN, RHOD, RND3, RNF26, ROBO3, RPL36A, SCAND1, SERINC5, SIDT2,
SLC25A38, SLC41A3, SLC43A2, SLC4A3, SPATA20, SPATA2L, SPTA1, STK36, SUSD1, SYNPO, SYTL2, TACSTD2, TANC2, TANK, TAX1BP1, TBC1D30, TDG, TGFBR1, TMEM106C, TMEM222, TMEM9, TMPPE, TMSB10, TOR1AIP2, TPPP,
TSPAN14, TSTD1, UBIAD1, UNC5B, UNC93B1, UST, VGLL4, WDR90, XIRP1, YAF2, YPEL5, ZBED6, ZBTB6, ZCCHC24, ZMAT3, ZNF226, ZNF532, ZNF628, ZNF729, ZNF92
